LJP008 MCF7 24H-GSK-1059615-1.11
Homo sapiens, Enrichr library LINCS L1000 Chem Pert

Set type: genes differentially expressed after treatment with a drug or compound
Resource: https://clue.io/

Up-regulated or higher (74):
- TFF1 (trefoil factor 1)
- RBM8A (RNA binding motif protein 8A)
- EGFR (epidermal growth factor receptor)
- PLEKHA5 (pleckstrin homology domain containing A5)
- BEX1 (brain expressed X-linked 1)
- ASPN (asporin)
- IFITM1 (interferon induced transmembrane protein 1)
- FHL2 (four and a half LIM domains 2)
- MYO5C (myosin VC)
- N4BP2L2 (NEDD4 binding protein 2 like 2)
- CCNG2 (cyclin G2)
- IFI27 (interferon alpha inducible protein 27)
- IFI6 (interferon alpha inducible protein 6)
- YME1L1 (YME1 like 1 ATPase)
- KRT14 (keratin 14)
- TSPAN4 (tetraspanin 4)
- QKI (QKI, KH domain containing RNA binding)
- DDX17 (DEAD-box helicase 17)
- VDAC1 (voltage dependent anion channel 1)
- PPP1R3C (protein phosphatase 1 regulatory subunit 3C)
- CRELD2 (CRELD disulfide isomerase 2)
- DNMBP (dynamin binding protein)
- HBP1 (HMG-box transcription factor 1)
- SELENOP (selenoprotein P)
- HSD17B11 (hydroxysteroid 17-beta dehydrogenase 11)
- TXNIP (thioredoxin interacting protein)
- PDCD4 (programmed cell death 4)
- CTSK (cathepsin K)
- SLC7A1 (solute carrier family 7 member 1)
- GPRC5A (G protein-coupled receptor class C group 5 member A)
- FN1 (fibronectin 1)
- ZFP36L2 (ZFP36 like 2 zinc finger CCCH-type)
- IGF1R (insulin like growth factor 1 receptor)
- SRGN (serglycin)
- RHOQ (ras homolog family member Q)
- SH3BGRL (SH3 domain binding glutamate rich protein like)
- TFAP2B (transcription factor AP-2 beta)
- SERPINB9 (serpin family B member 9)
- TUFT1 (tuftelin 1)
- VIM (vimentin)
- SLC38A1 (solute carrier family 38 member 1)
- TFPI2 (tissue factor pathway inhibitor 2)
- EIF4B (eukaryotic translation initiation factor 4B)
- JCHAIN (joining chain of multimeric IgA and IgM)
- NEK3 (NIMA related kinase 3)
- BNIP3L (BCL2 interacting protein 3 like)
- RSRP1 (arginine and serine rich protein 1)
- MXI1 (MAX interactor 1, dimerization protein)
- RELB (RELB proto-oncogene, NF-kB subunit)
- DEPTOR (DEP domain containing MTOR interacting protein)
- IGL (immunoglobulin lambda locus)
- TTC3 (tetratricopeptide repeat domain 3)
- ABCG1 (ATP binding cassette subfamily G member 1)
- IGKC (immunoglobulin kappa constant)
- RPL31 (ribosomal protein L31)
- MYC (MYC proto-oncogene, bHLH transcription factor)
- RIN2 (Ras and Rab interactor 2)
- RAPGEF2 (Rap guanine nucleotide exchange factor 2)
- CCN2 (cellular communication network factor 2)
- MSRB2 (methionine sulfoxide reductase B2)
- FLNB (filamin B)
- OGT (O-linked N-acetylglucosamine (GlcNAc) transferase)
- ADGRG6 (adhesion G protein-coupled receptor G6)
- GOLGA8B (golgin A8 family member B)
- HSPA13 (heat shock protein family A (Hsp70) member 13)
- TNNT1 (troponin T1, slow skeletal type)
- CELF2 (CUGBP Elav-like family member 2)
- STAT1 (signal transducer and activator of transcription 1)
- SPOCK1 (SPARC (osteonectin), cwcv and kazal like domains proteoglycan 1)
- EGR1 (early growth response 1)
- RB1CC1 (RB1 inducible coiled-coil 1)
- PKP4 (plakophilin 4)
- SPARC (secreted protein acidic and cysteine rich)
- SCUBE2 (signal peptide, CUB domain and EGF like domain containing 2)

Down-regulated or lower (44):
- AK1 (adenylate kinase 1)
- ALDH3A1 (aldehyde dehydrogenase 3 family member A1)
- ANGPT1 (angiopoietin 1)
- ARHGDIB (Rho GDP dissociation inhibitor beta)
- ASCL1 (achaete-scute family bHLH transcription factor 1)
- C6orf62 (chromosome 6 open reading frame 62)
- CALM1 (calmodulin 1)
- CDC20 (cell division cycle 20)
- CORO1A (coronin 1A)
- COTL1 (coactosin like F-actin binding protein 1)
- CSTA (cystatin A)
- CYP1A1 (cytochrome P450 family 1 subfamily A member 1)
- EFNB2 (ephrin B2)
- FABP5 (fatty acid binding protein 5)
- FABP7 (fatty acid binding protein 7)
- FOLR1 (folate receptor alpha)
- GCLM (glutamate-cysteine ligase modifier subunit)
- GPM6B (glycoprotein M6B)
- GPRC5B (G protein-coupled receptor class C group 5 member B)
- H2AX (H2A.X variant histone)
- H2BC12 (H2B clustered histone 12)
- HAPLN1 (hyaluronan and proteoglycan link protein 1)
- ITGAE (integrin subunit alpha E)
- KIF14 (kinesin family member 14)
- KPNA2 (karyopherin subunit alpha 2)
- LRRC17 (leucine rich repeat containing 17)
- ME1 (malic enzyme 1)
- NES (nestin)
- NHERF1 (NHERF family PDZ scaffold protein 1)
- NQO1 (NAD(P)H quinone dehydrogenase 1)
- P2RX5 (purinergic receptor P2X 5)
- PITX1 (paired like homeodomain 1)
- PRKCH (protein kinase C eta)
- PROM1 (prominin 1)
- RPS4Y1 (ribosomal protein S4 Y-linked 1)
- SLC1A3 (solute carrier family 1 member 3)
- SLC25A14 (solute carrier family 25 member 14)
- SLC7A11 (solute carrier family 7 member 11)
- SMYD2 (SET and MYND domain containing 2)
- SST (somatostatin)
- TFRC (transferrin receptor)
- TMEM100 (transmembrane protein 100)
- UBE2S (ubiquitin conjugating enzyme E2 S)
- ZIC1 (Zic family zinc finger 1)
